# CPC006 RMGI 6H-15-deoxy-?12,14-prostaglandin j2-10.0

Organism: Homo sapiens
Source: Enrichr library LINCS L1000 Chem Pert
Set type: genes differentially expressed after treatment with a drug or compound
Resource: https://clue.io/

Up-regulated or higher (95):
ABCC6, ADH5, AKAP13, AKR1C1, ALDH6A1, AMT, AMZ2, ANKRD12, AP1M2, ARHGAP35, ATG9A, ATP4A, AURKA, BCLAF1, BFAR, C6orf62, CALM1, CCDC144A, CCDC33, CCL5, CD164, CD24, CD6, CD81, CDHR1,
CDKN2C, CENPC, CENPN, CGREF1, CLN3, CMPK1, COL1A1, CORO1A, CPNE3, CREB3L1, CRTC3, CRY2, CUL4B, DCTD, DENR, DHRS12, DLK2, DMPK, DNAI2, DOCK6, DTX3, DYNC1LI1, EDA, EEF1D, EHMT1,
EID1, ELSPBP1, EML3, EN1, EP300, ERLIN1, EZH1, FAM184A, G6PC2, GAPDH, GCAT, GOSR2, GPX3, GUCY2C, HADHA, HERC6, HFE, HLTF, HNF4A, HNRNPH2, HSP90B1, IGHM, KIR3DL1, LOXL1, MCOLN1,
NET1, NISCH, NR3C1, NUDT7, PHC1, PHGDH, PIP4K2B, PKP3, PLS1, PTK2B, PTMA, RETREG2, RGS2, RMC1, RRN3, SFN, SPACA9, TIMELESS, WDR83OS, ZNF586

Down-regulated or lower (77):
ACAA2, ACSF2, ADAR, ADK, AFF1, AGRN, ANKRD46, ARHGAP33, ASAP2, ATOSB, ATXN10, BABAM2, BAHCC1, BAZ2A, CACNA1I, CACNG4, CALY, CAPG, CCL18, CETN3, COPZ2, CRYZ, CTTN, DCAF11, DTX2,
EI24, ENDOU, FAM234B, FERMT2, FLJ42627, GFAP, GM2A, GPRASP3, HBB, HEATR1, IGF2R, IL12A, IL16, INTS9, ITCH, ITGA6, KAZN, KIF17, L1CAM, LOC100499177, LOX, MAPKBP1, MDN1, MLNR, MSX1,
MTMR4, NCK2, NCR1, NEUROD6, NMI, NRIP3, NUP42, OTOF, PIGF, PPP6R1, RFC5, RNASEH2A, SHTN1, SPAG1, SPAG7, TMED5, TRAM2, USP22, WASHC3, WSB1, WWC2, ZNF821, ZNF83, ZWILCH, ZWINT,
ZXDB, ZXDC
